Organism: Homo sapiens
Source: Harmonizome dataset CMAP Signatures of Differentially Expressed Genes for Small Molecules
Set type: small molecule perturbation
Association: gene-small molecule associations by differential expression of gene following small molecule perturbation
Measurement: gene expression by microarray

Increased expression (95):
- CASD1 (CAS1 domain sialic acid O acetyltransferase 1)
- CYP2C9 (cytochrome P450 family 2 subfamily C member 9)
- COL4A3 (collagen type IV alpha 3 chain)
- GTF2A1 (general transcription factor IIA subunit 1)
- FAM30A (family with sequence similarity 30 member A)
- GPC4 (glypican 4)
- GNAQ (G protein subunit alpha q)
- LSS (lanosterol synthase)
- CREBZF (CREB/ATF bZIP transcription factor)
- SIGLEC15 (sialic acid binding Ig like lectin 15)
- TSSK2 (testis specific serine kinase 2)
- JAM3 (junctional adhesion molecule 3)
- FUT7 (fucosyltransferase 7)
- PEG10 (paternally expressed 10)
- CTBP2 (C-terminal binding protein 2)
- CLCA2 (chloride channel accessory 2)
- TUBB1 (tubulin beta 1 class VI)
- BTF3P11 (basic transcription factor 3 pseudogene 11)
- RAD51 (RAD51 recombinase)
- CEACAM3 (CEA cell adhesion molecule 3)
- LAMC2 (laminin subunit gamma 2)
- QTMAN (queuosine-tRNA mannosyltransferase)
- PTGER3 (prostaglandin E receptor 3)
- CBLIF (cobalamin binding intrinsic factor)
- MACF1 (microtubule actin crosslinking factor 1)
- CD52 (CD52 molecule)
- CDKN2A (cyclin dependent kinase inhibitor 2A)
- TBC1D8B (TBC1 domain family member 8B)
- CNOT4 (CCR4-NOT transcription complex subunit 4)
- SIGLEC7 (sialic acid binding Ig like lectin 7)
- NPPA (natriuretic peptide A)
- ARL4C (ARF like GTPase 4C)
- OCLM
- CCDC71 (coiled-coil domain containing 71)
- HFE (homeostatic iron regulator)
- MYOF (myoferlin)
- IL1RAP (interleukin 1 receptor accessory protein)
- NRIP3 (nuclear receptor interacting protein 3)
- SFI1 (SFI1 centrin binding protein)
- GLS (glutaminase)
- S100A9 (S100 calcium binding protein A9)
- MCC (MCC regulator of Wnt signaling pathway)
- ACTR5 (actin related protein 5)
- MYL10 (myosin light chain 10)
- CRTC1 (CREB regulated transcription coactivator 1)
- H4C5 (H4 clustered histone 5)
- RELN (reelin)
- N4BP3 (NEDD4 binding protein 3)
- LINC00597 (long independently transcribed non-coding RNA 597)
- SCNN1A (sodium channel epithelial 1 subunit alpha)
- PKNOX2 (PBX/knotted 1 homeobox 2)
- ADCY1 (adenylate cyclase 1)
- FHIP2B (FHF complex subunit HOOK interacting protein 2B)
- LRP12 (LDL receptor related protein 12)
- LRRC61 (leucine rich repeat containing 61)
- STX3 (syntaxin 3)
- LIG4 (DNA ligase 4)
- COL10A1 (collagen type X alpha 1 chain)
- CD86 (CD86 molecule)
- AVPR1B (arginine vasopressin receptor 1B)
- FH (fumarate hydratase)
- ALS2CL (ALS2 C-terminal like)
- ZNF609 (zinc finger protein 609)
- TBX1 (T-box transcription factor 1)
- XPNPEP1 (X-prolyl aminopeptidase 1)
- BLTP3B (bridge-like lipid transfer protein family member 3B)
- STX7 (syntaxin 7)
- PLXNC1 (plexin C1)
- TMEM259 (transmembrane protein 259)
- GSTP1 (glutathione S-transferase pi 1)
- ZNF286A (zinc finger protein 286A)
- WDFY3 (WD repeat and FYVE domain containing 3)
- DTX2P1-UPK3BP1-PMS2P11 (DTX2P1-UPK3BP1-PMS2P11 readthrough, transcribed pseudogene)
- ARHGEF6 (Rac/Cdc42 guanine nucleotide exchange factor 6)
- CRABP1 (cellular retinoic acid binding protein 1)
- SEMA4A (semaphorin 4A)
- GAR1 (GAR1 ribonucleoprotein)
- ADAM7 (ADAM metallopeptidase domain 7)
- NSD2 (nuclear receptor binding SET domain protein 2)
- MAX (MYC associated transcriptional regulator X)
- FBLN1 (fibulin 1)
- SAP30 (Sin3A associated protein 30)
- AGTR1 (angiotensin II receptor type 1)
- APOM (apolipoprotein M)
- H4C4 (H4 clustered histone 4)
- KRT23 (keratin 23)
- SIRT3 (sirtuin 3)
- DLK2 (delta like non-canonical Notch ligand 2)
- RREB1 (ras responsive element binding protein 1)
- IFT140 (intraflagellar transport 140)
- ARC (activity regulated cytoskeleton associated protein)
- MAP3K12 (mitogen-activated protein kinase kinase kinase 12)
- SLC16A3 (solute carrier family 16 member 3)
- PPP2R3A (protein phosphatase 2 regulatory subunit B''alpha)
- SOD2 (superoxide dismutase 2)

Decreased expression (98):
- ADGRG2 (adhesion G protein-coupled receptor G2)
- AP4M1 (adaptor related protein complex 4 subunit mu 1)
- ARHGEF3 (Rho guanine nucleotide exchange factor 3)
- ATAD2B (ATPase family AAA domain containing 2B)
- ATAD3A (ATPase family AAA domain containing 3A)
- ATP13A2 (ATPase cation transporting 13A2)
- BAG4 (BAG cochaperone 4)
- BCL11B (BCL11 transcription factor B)
- C14orf132 (chromosome 14 open reading frame 132)
- CALCOCO1 (calcium binding and coiled-coil domain 1)
- CDK20 (cyclin dependent kinase 20)
- CENPO (centromere protein O)
- CHML (CHM like Rab escort protein)
- CHST7 (carbohydrate sulfotransferase 7)
- CLDN4 (claudin 4)
- CLDN9 (claudin 9)
- CNKSR1 (connector enhancer of kinase suppressor of Ras 1)
- CUEDC1 (CUE domain containing 1)
- DDX54 (DEAD-box helicase 54)
- DFFB (DNA fragmentation factor subunit beta)
- EIF5A2 (eukaryotic translation initiation factor 5A2)
- ELP3 (elongator acetyltransferase complex subunit 3)
- FBXL15 (F-box and leucine rich repeat protein 15)
- FOSL1 (FOS like 1, AP-1 transcription factor subunit)
- GLI3 (GLI family zinc finger 3)
- GPKOW (G-patch domain and KOW motifs)
- GPX2 (glutathione peroxidase 2)
- H2BC11 (H2B clustered histone 11)
- HMOX1 (heme oxygenase 1)
- IFNGR2 (interferon gamma receptor 2)
- IKZF5 (IKAROS family zinc finger 5)
- IL17RA (interleukin 17 receptor A)
- IRF2BP1 (interferon regulatory factor 2 binding protein 1)
- ITPKB (inositol-trisphosphate 3-kinase B)
- KLHL36 (kelch like family member 36)
- LINS1 (lines homolog 1)
- LMCD1 (LIM and cysteine rich domains 1)
- LRP5 (LDL receptor related protein 5)
- LSR (lipolysis stimulated lipoprotein receptor)
- LZTR1 (leucine zipper like post translational regulator 1)
- LZTS3 (leucine zipper tumor suppressor family member 3)
- MAP3K6 (mitogen-activated protein kinase kinase kinase 6)
- MAP9 (microtubule associated protein 9)
- MAPKAPK5 (MAPK activated protein kinase 5)
- MED15 (mediator complex subunit 15)
- MED9 (mediator complex subunit 9)
- MEIS1 (Meis homeobox 1)
- METTL1 (methyltransferase 1, tRNA methylguanosine)
- MKLN1 (muskelin 1)
- NES (nestin)
- NPL (N-acetylneuraminate pyruvate lyase)
- NT5C (5', 3'-nucleotidase, cytosolic)
- OR7E47P (olfactory receptor family 7 subfamily E member 47 pseudogene)
- PDLIM2 (PDZ and LIM domain 2)
- PLA2G15 (phospholipase A2 group XV)
- PLEKHA6 (pleckstrin homology domain containing A6)
- PLEKHO1 (pleckstrin homology domain containing O1)
- PLEKHO2 (pleckstrin homology domain containing O2)
- PLIN3 (perilipin 3)
- POLR3D (RNA polymerase III subunit D)
- PRSS22 (serine protease 22)
- PTK6 (protein tyrosine kinase 6)
- PYGB (glycogen phosphorylase B)
- RAPGEFL1 (Rap guanine nucleotide exchange factor like 1)
- REEP4 (receptor accessory protein 4)
- RNF43 (ring finger protein 43)
- RPL23AP32 (ribosomal protein L23a pseudogene 32)
- SAMHD1 (SAM and HD domain containing deoxynucleoside triphosphate triphosphohydrolase 1)
- SEC61A2 (SEC61 translocon subunit alpha 2)
- SETMAR (SET and mariner transposase domain methyltransferase)
- SIK1 (salt inducible kinase 1)
- SLC12A5 (solute carrier family 12 member 5)
- SLC35F5 (solute carrier family 35 member F5)
- SND1 (staphylococcal nuclease and tudor domain containing 1)
- SPINK5 (serine peptidase inhibitor Kazal type 5)
- SULT2B1 (sulfotransferase family 2B member 1)
- TAF6 (TATA-box binding protein associated factor 6)
- TAGLN (transgelin)
- TAP1 (transporter 1, ATP binding cassette subfamily B member)
- TEAD3 (TEA domain transcription factor 3)
- TESC (tescalcin)
- TESK2 (testis associated actin remodelling kinase 2)
- TEX264 (testis expressed 264, ER-phagy receptor)
- TLE5 (TLE family member 5, transcriptional modulator)
- TMC7 (transmembrane channel like 7)
- TMEM183A (transmembrane protein 183A)
- TPCN1 (two pore segment channel 1)
- TRABD (TraB domain containing)
- TRAIP (TRAF interacting protein)
- TUBA3C (tubulin alpha 3c)
- UBE2NL (ubiquitin conjugating enzyme E2 N like (gene/pseudogene))
- USB1 (U6 snRNA biogenesis phosphodiesterase 1)
- VGF (VGF nerve growth factor inducible)
- VPS33A (VPS33A core subunit of CORVET and HOPS complexes)
- WDR19 (WD repeat domain 19)
- XPNPEP3 (X-prolyl aminopeptidase 3)
- ZNF696 (zinc finger protein 696)
- ZSCAN26 (zinc finger and SCAN domain containing 26)

Set: flufenamic acid-5478
